Gene list: CPC011 VCAP 24H-levetiracetam-10.0
Species: Homo sapiens
Database: Enrichr library LINCS L1000 Chem Pert
Set type: genes differentially expressed after treatment with a drug or compound
Resource: https://clue.io/

Up-regulated or higher (18):
APOC4 ARHGAP35 ASGR2 ATN1 B4GALT1 BRCA2 CD163 CD207 CLN5 CORO1A CTRB2 ETHE1 HTR3A INTS3 KCNF1 ME2 PKLR PROS1

Down-regulated or lower (27):
ING1 MLLT11 FZD1 INF2 P2RY2 NPHP4 EHBP1 PLSCR2 COX7C FLAD1 BUB1 CDK10 IDH3A CDKN2D BBS10 NRF1 P2RY14 AKT1 NRSN2 ABCA1 SOD2 RBCK1 CALM1 SPPL2B MFSD1
SLC29A1 DTNA
